# Bentamapimod_LS 180

Organism: Homo sapiens
Source: Harmonizome dataset Tahoe Therapeutics Tahoe 100M Perturbation Atlas
Set type: drug perturbation
Association: gene-drug perturbation associations by differential expression of gene following drug perturbation
Measurement: gene expression by RNA-seq

Bentamapimod perturbation in LS 180 cell line (Tahoe Therapeutics)

Increased expression (100):
- HSP90AA1 (heat shock protein 90 alpha family class A member 1)
- IFIT2 (interferon induced protein with tetratricopeptide repeats 2)
- RPS6 (ribosomal protein S6)
- RPS12 (ribosomal protein S12)
- FTL (ferritin light chain)
- SLC12A2 (solute carrier family 12 member 2)
- HSPD1 (heat shock protein family D (Hsp60) member 1)
- CALM1 (calmodulin 1)
- B2M (beta-2-microglobulin)
- RPS19 (ribosomal protein S19)
- RPS8 (ribosomal protein S8)
- HSP90AB1 (heat shock protein 90 alpha family class B member 1)
- LDHA (lactate dehydrogenase A)
- RPL9 (ribosomal protein L9)
- RPL37A (ribosomal protein L37a)
- RPL23 (ribosomal protein L23)
- POTEF (POTE ankyrin domain family member F)
- RPL12 (ribosomal protein L12)
- RPL18 (ribosomal protein L18)
- KTN1 (kinectin 1)
- PCBP2 (poly(rC) binding protein 2)
- VEGFA (vascular endothelial growth factor A)
- RPS3 (ribosomal protein S3)
- LOC102724023 (glutamine amidotransferase class 1 domain containing 3B)
- SOX9 (SRY-box transcription factor 9)
- CLCN3 (Cl-/H+ antiporter 3)
- RPL17-C18orf32 (RPL17-C18orf32 readthrough)
- RPS27 (ribosomal protein S27)
- SERBP1 (SERPINE1 mRNA binding protein 1)
- SON (SON DNA and RNA binding protein)
- RPL36 (ribosomal protein L36)
- EIF4G2 (eukaryotic translation initiation factor 4 gamma 2)
- FTH1 (ferritin heavy chain 1)
- NEBL (nebulette)
- UQCRB (ubiquinol-cytochrome c reductase binding protein)
- EIF5B (eukaryotic translation initiation factor 5B)
- PA2G4 (proliferation-associated 2G4)
- RPS17 (ribosomal protein S17)
- TPI1 (triosephosphate isomerase 1)
- RPS26 (ribosomal protein S26)
- TUBB4B (tubulin beta 4B class IVb)
- SRSF11 (serine and arginine rich splicing factor 11)
- RACK1 (receptor for activated C kinase 1)
- LGR4 (leucine rich repeat containing G protein-coupled receptor 4)
- RPLP0 (ribosomal protein lateral stalk subunit P0)
- NUCB2 (nucleobindin 2)
- BCLAF1 (BCL2 associated transcription factor 1)
- PPDPF (pancreatic progenitor cell differentiation and proliferation factor)
- RPS14 (ribosomal protein S14)
- RPL21 (ribosomal protein L21)
- IFI27 (interferon alpha inducible protein 27)
- CCDC6 (coiled-coil domain containing 6)
- TIPARP (TCDD inducible poly(ADP-ribose) polymerase)
- PPIG (peptidylprolyl isomerase G)
- EEF1G (eukaryotic translation elongation factor 1 gamma)
- FOSB (FosB proto-oncogene, AP-1 transcription factor subunit)
- SRRM1 (serine and arginine repetitive matrix 1)
- PPP1R15A (protein phosphatase 1 regulatory subunit 15A)
- AFF1 (ALF transcription elongation factor 1)
- RPL31 (ribosomal protein L31)
- COX4I1 (cytochrome c oxidase subunit 4I1)
- PDZD8 (PDZ domain containing 8)
- ANKRD12 (ankyrin repeat domain 12)
- RPL7 (ribosomal protein L7)
- PTEN (phosphatase and tensin homolog)
- ENO2 (enolase 2)
- HLA-A (major histocompatibility complex, class I, A)
- NFKBIA (NFKB inhibitor alpha)
- ALKBH5 (alkB homolog 5, RNA demethylase)
- CCNC (cyclin C)
- MT2A (metallothionein 2A)
- EIF5 (eukaryotic translation initiation factor 5)
- APLP2 (amyloid beta precursor like protein 2)
- NFAT5 (nuclear factor of activated T cells 5)
- UBXN4 (UBX domain protein 4)
- RPLP2 (ribosomal protein lateral stalk subunit P2)
- EIF4G1 (eukaryotic translation initiation factor 4 gamma 1)
- SSRP1 (structure specific recognition protein 1)
- KLF10 (KLF transcription factor 10)
- LURAP1L (leucine rich adaptor protein 1 like)
- PRPF40A (pre-mRNA processing factor 40A)
- TGFBR3 (transforming growth factor beta receptor 3)
- RBM17 (RNA binding motif protein 17)
- PRDX1 (peroxiredoxin 1)
- UNC13B (unc-13 homolog B)
- PSMA7 (proteasome 20S subunit alpha 7)
- DNAJA1 (DnaJ heat shock protein family (Hsp40) member A1)
- TAGLN2 (transgelin 2)
- RPL26 (ribosomal protein L26)
- ANP32B (acidic nuclear phosphoprotein 32 family member B)
- DNAJC8 (DnaJ heat shock protein family (Hsp40) member C8)
- RPL10A (ribosomal protein L10a)
- TMF1 (TATA element modulatory factor 1)
- EEF2 (eukaryotic translation elongation factor 2)
- IFITM3 (interferon induced transmembrane protein 3)
- SET (SET nuclear proto-oncogene)
- ATP5F1A (ATP synthase F1 subunit alpha)
- NACA (nascent polypeptide associated complex subunit alpha)
- CRIM1 (cysteine rich transmembrane BMP regulator 1)
- RPL37 (ribosomal protein L37)

Decreased expression (100):
- HSPA5 (heat shock protein family A (Hsp70) member 5)
- NPSR1 (neuropeptide S receptor 1)
- CD55 (CD55 molecule (Cromer blood group))
- GAPDH (glyceraldehyde-3-phosphate dehydrogenase)
- PTMA (prothymosin alpha)
- ANXA2 (annexin A2)
- VCL (vinculin)
- CEMIP (cell migration inducing hyaluronidase 1)
- SLC7A11 (solute carrier family 7 member 11)
- FLNB (filamin B)
- AHNAK (AHNAK nucleoprotein)
- GPRC5A (G protein-coupled receptor class C group 5 member A)
- NALF1 (NALCN channel auxiliary factor 1)
- HSP90B1 (heat shock protein 90 beta family member 1)
- ITGA6 (integrin subunit alpha 6)
- ANTXR2 (ANTXR cell adhesion molecule 2)
- AGAP1 (ArfGAP with GTPase domain, ankyrin repeat and PH domain 1)
- ATP1B1 (ATPase Na+/K+ transporting subunit beta 1)
- GMDS (GDP-mannose 4,6-dehydratase)
- ONECUT3 (one cut homeobox 3)
- PIGR (polymeric immunoglobulin receptor)
- MYO1E (myosin IE)
- SPTBN1 (spectrin beta, non-erythrocytic 1)
- ACTN4 (actinin alpha 4)
- GREB1L (GREB1 like retinoic acid receptor coactivator)
- TMSB10 (thymosin beta 10)
- TPM4 (tropomyosin 4)
- GRIN2B (glutamate ionotropic receptor NMDA type subunit 2B)
- TPT1 (tumor protein, translationally-controlled 1)
- PARD3 (par-3 family cell polarity regulator)
- H1-0 (H1.0 linker histone)
- FAT1 (FAT atypical cadherin 1)
- ZFAND3 (zinc finger AN1-type containing 3)
- ANKRD11 (ankyrin repeat domain 11)
- KRT8 (keratin 8)
- GPHN (gephyrin)
- NDRG1 (N-myc downstream regulated 1)
- SLC35F3 (solute carrier family 35 member F3)
- APBB2 (amyloid beta precursor protein binding family B member 2)
- KDM3A (lysine demethylase 3A)
- CANX (calnexin)
- RAB1A (RAB1A, member RAS oncogene family)
- LAMA4 (laminin subunit alpha 4)
- TNFRSF10B (TNF receptor superfamily member 10b)
- MAML2 (mastermind like transcriptional coactivator 2)
- GFPT1 (glutamine--fructose-6-phosphate transaminase 1)
- IARS1 (isoleucyl-tRNA synthetase 1)
- MYH9 (myosin heavy chain 9)
- FNDC3B (fibronectin type III domain containing 3B)
- EZR (ezrin)
- IER3 (immediate early response 3)
- ITGB1 (integrin subunit beta 1)
- NFIA (nuclear factor I A)
- NCOR1 (nuclear receptor corepressor 1)
- SEC31A (SEC31 homolog A, COPII component)
- MSI2 (musashi RNA binding protein 2)
- RBM39 (RNA binding motif protein 39)
- PSD3 (pleckstrin and Sec7 domain containing 3)
- LPP (LIM domain containing preferred translocation partner in lipoma)
- MAML3 (mastermind like transcriptional coactivator 3)
- BAIAP2L1 (BAR/IMD domain containing adaptor protein 2 like 1)
- PPP2R2A (protein phosphatase 2 regulatory subunit Balpha)
- MDM2 (MDM2 proto-oncogene)
- USP53 (ubiquitin specific peptidase 53)
- AGR2 (anterior gradient 2, protein disulphide isomerase family member)
- ACTG1 (actin gamma 1)
- DENND1A (DENN domain containing 1A)
- PRELID2 (PRELI domain containing 2)
- MED13L (mediator complex subunit 13L)
- FBXO11 (F-box protein 11)
- MACF1 (microtubule actin crosslinking factor 1)
- PATJ (PATJ crumbs cell polarity complex component)
- BCAT1 (branched chain amino acid transaminase 1)
- PPARG (peroxisome proliferator activated receptor gamma)
- RREB1 (ras responsive element binding protein 1)
- RAP1B (RAP1B, member of RAS oncogene family)
- GDF15 (growth differentiation factor 15)
- MPRIP (myosin phosphatase Rho interacting protein)
- FOXO1 (forkhead box O1)
- FAM13A (family with sequence similarity 13 member A)
- ANKRD10 (ankyrin repeat domain 10)
- GRB10 (growth factor receptor bound protein 10)
- PITPNC1 (phosphatidylinositol transfer protein cytoplasmic 1)
- MYH14 (myosin heavy chain 14)
- TNS4 (tensin 4)
- CUX1 (cut like homeobox 1)
- FUT8 (fucosyltransferase 8)
- PGK1 (phosphoglycerate kinase 1)
- KLF5 (KLF transcription factor 5)
- SBF2 (SET binding factor 2)
- MAP4 (microtubule associated protein 4)
- SLC5A3 (solute carrier family 5 member 3)
- NAB1 (NGFI-A binding protein 1)
- HDLBP (high density lipoprotein binding protein)
- VMP1 (vacuole membrane protein 1)
- PALLD (palladin, cytoskeletal associated protein)
- LMO7 (LIM domain 7)
- TBC1D22A (TBC1 domain family member 22A)
- MGAT5 (alpha-1,6-mannosylglycoprotein 6-beta-N-acetylglucosaminyltransferase)
- TRIO (trio Rho guanine nucleotide exchange factor)
